# Thymol_NCI-H2347

Organism: Homo sapiens
Source: Harmonizome dataset Tahoe Therapeutics Tahoe 100M Perturbation Atlas
Set type: drug perturbation
Association: gene-drug perturbation associations by differential expression of gene following drug perturbation
Measurement: gene expression by RNA-seq

Thymol perturbation in NCI-H2347 cell line (Tahoe Therapeutics)

Increased expression (100):
- PABPC1 (poly(A) binding protein cytoplasmic 1)
- NDRG1 (N-myc downstream regulated 1)
- IGFBP3 (insulin like growth factor binding protein 3)
- ITGA2 (integrin subunit alpha 2)
- ERO1A (endoplasmic reticulum oxidoreductase 1 alpha)
- TSC22D2 (TSC22 domain family member 2)
- HSP90AA1 (heat shock protein 90 alpha family class A member 1)
- FTH1 (ferritin heavy chain 1)
- HSP90B1 (heat shock protein 90 beta family member 1)
- VEGFA (vascular endothelial growth factor A)
- HSP90AB1 (heat shock protein 90 alpha family class B member 1)
- FNDC3B (fibronectin type III domain containing 3B)
- P4HA1 (prolyl 4-hydroxylase subunit alpha 1)
- POTEF (POTE ankyrin domain family member F)
- YWHAZ (tyrosine 3-monooxygenase/tryptophan 5-monooxygenase activation protein zeta)
- P4HB (prolyl 4-hydroxylase subunit beta)
- MSN (moesin)
- ELF3 (E74 like ETS transcription factor 3)
- GRB10 (growth factor receptor bound protein 10)
- ARRDC3 (arrestin domain containing 3)
- TPM3 (tropomyosin 3)
- ANXA5 (annexin A5)
- FBXO32 (F-box protein 32)
- HIF1A (hypoxia inducible factor 1 subunit alpha)
- HMGA1 (high mobility group AT-hook 1)
- FAM13A (family with sequence similarity 13 member A)
- SQSTM1 (sequestosome 1)
- WSB1 (WD repeat and SOCS box containing 1)
- LDHA (lactate dehydrogenase A)
- BHLHE40 (basic helix-loop-helix family member e40)
- SLC2A3 (solute carrier family 2 member 3)
- UPP1 (uridine phosphorylase 1)
- UBA6 (ubiquitin like modifier activating enzyme 6)
- PCBP2 (poly(rC) binding protein 2)
- ERRFI1 (ERBB receptor feedback inhibitor 1)
- RPS6 (ribosomal protein S6)
- RNF145 (ring finger protein 145)
- PKM (pyruvate kinase M1/2)
- CTNNB1 (catenin beta 1)
- PLOD2 (procollagen-lysine,2-oxoglutarate 5-dioxygenase 2)
- NAMPT (nicotinamide phosphoribosyltransferase)
- ZFP36L1 (ZFP36 like 1 zinc finger CCCH-type)
- DSPP (dentin sialophosphoprotein)
- PTK2 (protein tyrosine kinase 2)
- STAT1 (signal transducer and activator of transcription 1)
- RBPJ (recombination signal binding protein for immunoglobulin kappa J region)
- FHIP1A (FHF complex subunit HOOK interacting protein 1A)
- RPS12 (ribosomal protein S12)
- LPP (LIM domain containing preferred translocation partner in lipoma)
- ELL2 (elongation factor for RNA polymerase II 2)
- ANXA1 (annexin A1)
- MXD1 (MAX dimerization protein 1)
- ENO1 (enolase 1)
- PDIA6 (protein disulfide isomerase family A member 6)
- HERC5 (HECT and RLD domain containing E3 ubiquitin protein ligase 5)
- APLP2 (amyloid beta precursor like protein 2)
- TMEM165 (transmembrane protein 165)
- DTNA (dystrobrevin alpha)
- IFI27 (interferon alpha inducible protein 27)
- ZNF292 (zinc finger protein 292)
- KMT2E (lysine methyltransferase 2E (inactive))
- B4GALT5 (beta-1,4-galactosyltransferase 5)
- RPS2 (ribosomal protein S2)
- ARID4B (AT-rich interaction domain 4B)
- RYBP (RING1 and YY1 binding protein)
- SETD5 (SET domain containing 5)
- HSPA8 (heat shock protein family A (Hsp70) member 8)
- CD109 (CD109 molecule)
- EEF1A1 (eukaryotic translation elongation factor 1 alpha 1)
- ZNF207 (zinc finger protein 207)
- MAP4K5 (mitogen-activated protein kinase kinase kinase kinase 5)
- MAP4K3 (mitogen-activated protein kinase kinase kinase kinase 3)
- XPO1 (exportin 1)
- BBX (BBX high mobility group box domain containing)
- RALA (RAS like proto-oncogene A)
- KTN1 (kinectin 1)
- SPAG9 (sperm associated antigen 9)
- EIF2AK2 (eukaryotic translation initiation factor 2 alpha kinase 2)
- ZNF148 (zinc finger protein 148)
- MYO6 (myosin VI)
- RPL5 (ribosomal protein L5)
- JUP (junction plakoglobin)
- GPBP1 (GC-rich promoter binding protein 1)
- PDIA3 (protein disulfide isomerase family A member 3)
- RAB7A (RAB7A, member RAS oncogene family)
- CLIP4 (CAP-Gly domain containing linker protein family member 4)
- TBL1XR1 (TBL1X/Y related 1)
- RAD51B (RAD51 paralog B)
- FXR1 (FMR1 autosomal homolog 1)
- PELI1 (pellino E3 ubiquitin protein ligase 1)
- CSNK1A1 (casein kinase 1 alpha 1)
- TJP2 (tight junction protein 2)
- RAB6A (RAB6A, member RAS oncogene family)
- RAB11FIP1 (RAB11 family interacting protein 1)
- SLC2A1 (solute carrier family 2 member 1)
- KHDRBS3 (KH RNA binding domain containing, signal transduction associated 3)
- BNIP3L (BCL2 interacting protein 3 like)
- RIOK3 (RIO kinase 3)
- DSTN (destrin, actin depolymerizing factor)
- MGAT5 (alpha-1,6-mannosylglycoprotein 6-beta-N-acetylglucosaminyltransferase)

Decreased expression (100):
TMSB10, HSPA5, TPT1, ASPH, HNRNPH1, LMO7, RPL35A, LAMB3, PTMA, TMSB4X, ALCAM, TMEM263, RPS19, S100A6, CALM2, RPL32, KRT7, SDC4, MT2A, DCBLD2, LAMC2, ARF1, RPL34, HMGB2, RASAL2,
RPLP1, TM4SF1, RAD21, KDM3A, KRT18, RPS21, ATP1B1, ZSWIM6, KCNQ5, FN1, AREG, RRBP1, RPLP2, PALM2AKAP2, PGK1, NPC2, GNAS, MYL12B, SMURF2, CRABP2, PHLDB2, TUBB4B, ARHGAP29, RPS23, S100A4,
RPS4X, SCD, RPLP0, KRT8, RPL23, MYL12A, MBOAT2, AHNAK, NEDD4L, VCL, LMNA, CALU, ISG15, PDLIM5, DDX5, PLAU, DLC1, AP3B1, NPM1, IER3, LIMCH1, ARL6IP1, NABP1, ACSL4, EEF1D,
OAZ1, S100A11, RUNX1, RPS14, CD2AP, EIF4A2, KLHL5, PJA2, RPL28, ABL2, UQCRB, GLCCI1, SEC61G, S100A10, SCEL, CCNI, RPL19, CD63, RPL36, ARHGAP5, TACSTD2, NUCKS1, TRIO, GRAMD2B, FBXL2
